Set: CPC014 PC3 24H-BRD-K07061353-10.0
Species: Homo sapiens
Database: Enrichr library LINCS L1000 Chem Pert
Set type: genes differentially expressed after treatment with a drug or compound
Resource: https://clue.io/

Up-regulated or higher (63):
ADCY2, AHR, AK2, ALDH3A2, APOBEC3A, APOBEC3B, BEX4, BRD3OS, CLIP1, CYP1A2, CYP2E1, CYP51A1, DBI, DDX4, DICER1, DNAJC24, DTNA, EHD2, FGA, FHL2, GPATCH1, GRB10, HSPH1, HUNK, IDUA,
IFT20, IGHM, IMPG1, IRF5, IRS4, ITGB1BP1, KCNS3, KDM4A, KRT4, LMX1B, LY75, MAN2B1, MELK, NEU2, NPEPL1, NR2E3, NR4A2, OGT, PATJ, PGGT1B, PIGF, PIP, PIP4K2A, PLSCR2, PREPL,
PRX, PTPRC, PUS7L, REEP4, RHOV, RPA1, RREB1, RTN3, SLC29A1, SYNRG, TBC1D1, ZZEF1, ZZZ3

Down-regulated or lower (75):
PPP1R17, CRHR1, CEP72, AP3S2, EN2, CD7, ZMIZ1, KIAA0753, DHRS12, HBB, ACSBG1, IFNA2, INTS3, COASY, NRF1, IPO13, PYGL, UBE2J1, CYLD, CPNE6, CCL18, FAM193A, ASS1, GBP2, FAM222B,
BLVRA, DDR1, CNOT4, FGF18, DHRS2, AFM, BECN1, MAMLD1, FBP2, ARID4B, HIKESHI, ABCC3, BLCAP, PUM2, HFE, DNAJC12, SNTB2, HEMK1, EMC9, RAB4A, ATP6V1D, BMP3, PROS1, TGFBR2, ATXN7L1,
ESS2, PIN1, CCDC33, SKP1, ADM, SOCS2, TATDN2, ANKH, DLEC1, CARMIL1, TRIM2, CEBPE, COPS8, IL6ST, ITFG2, ADGRB3, GABRG2, METRN, CADM4, H2BC8, BABAM2, ASB4, CDC14B, OTUB1, ILK
